Organism: Homo sapiens
Source: Enrichr library Sciplex Drug Perturbation Signatures 2025
Set type: genes differentially expressed after treatment with a drug or compound
Resource: https://jaspar.elixir.no/

Up-regulated or higher (497):
YDJC, UNK, ATXN2, PRMT3, EVI5, ZMYND8, NAMPT, MACO1, TET3, ACSM3, TMEM164, LPCAT3, XPO1, CHPT1, FKBP5, SNAPC3, UBR5, NDC1, SRSF4, ATL3, BZW2, BRWD3, ZFAT, GLG1, CTNNAL1,
POLR2D, MTG2, KIF15, MAP4K3, GAPVD1, RNF138, ASAP1, ETNK1, MARK3, ZXDC, C2CD3, ATF6, SCAF11, PLEKHA5, SCAP, NSMAF, TTC21B, CTCFL, RTF2, NCAPG2, JPT1, TOR1AIP1, STK24, GTF2A1, NADK,
RSF1, FANCA, RPL23A, ATF7IP, PHGDH, PHLPP1, RAD54B, MCPH1, GRIK1, IMMP2L, XRN1, ESYT2, ACYP2, SSR1, HDGFL3, ERC1, ZDHHC4, FASTKD1, LRCH3, YTHDF3, PROC, ABHD3, ORAI2, ABHD5, TMED8,
TFB2M, LRIG1, LMBR1, STARD3, SQSTM1, KDM1A, PGRMC2, NFATC2IP, LIN54, BABAM2, ATP6V0A2, STIL, WDFY2, RPS19, BAIAP2L1, CPOX, PARD6B, MAPKAPK2, CLASP2, ADCY8, KPNA6, GUSB, CENPK, CLIC4, LTBP1,
ST6GAL1, HBA1, GABRG3, POLK, ZKSCAN1, IPO7, NBAS, ENSA, ACACA, DMXL2, RPS6KA3, DESI2, GALNT10, SBF2, SERTAD2, EFTUD2, PFKL, MCRIP2, DYM, GALNT15, SORT1, RUNX1, RAD51B, THUMPD2, ANTXR2,
ELOVL5, RMDN3, TANC2, TRAPPC9, EIF4ENIF1, MCFD2, DNAJC6, PRKCB, MUSK, TLK2, RCOR3, ZFAND3, UBTF, PRKAR2A, WRN, C2CD2, SUSD1, DGKH, CARM1, CARD11, STX8, RBL2, DAZAP1, RNF41, TFPI,
GTF2IRD1, PEX6, EHBP1, LSM14A, GYPE, RAB3GAP1, SYMPK, PIK3CB, XRRA1, KDELR1, GRID1, ELP4, GRAMD1A, NEBL, LRRC20, HBZ, MED14, GSTCD, MECP2, PCDH9, TSEN2, VPS41, RNF121, LUC7L, SLC25A17,
HBE1, ZCCHC10, ZNF518A, TRA2A, CEP85L, KLHL20, EYA3, TMEM242, DDI2, MOB3B, UGGT1, RPS6KC1, SMARCA4, TBL1XR1, KAT6A, KNTC1, MPHOSPH9, NUP93, NUCKS1, VPS35, NFATC3, TBL1X, TARBP1, REV3L, SLC23A1,
LYPLAL1, NCOA6, ATP1A4, RPN2, EIF3K, TAF2, BCOR, CENPP, PTK2, CIZ1, ZNF609, PRIM2, IGFBP4, MYO18A, YEATS2, CSNK2A2, RPL35A, DOK7, GRB2, MRTFB, TAF7, DYNC2I1, EXO1, CEP128, WNT5B,
SMARCC2, DIAPH1, FLNA, PPP2R2A, CAPZB, PPP2R5C, SIK2, SULF2, RPL13A, ERICH1, ZNF638, RHAG, PUS7, MZT2B, MLXIP, ANXA2, SNX29, SLC30A5, KMT2C, MTHFD2L, SLC27A2, USP9X, AKR1C1, AGAP6, GAPDH,
AHCYL2, CALN1, CHCHD2, ACTN4, EHMT1, PGRMC1, RBL1, UIMC1, TPST2, CHD4, AIMP2, CSNK1G2, PRP4K, RPL7A, XPR1, FGF13, PLOD1, CUX1, WSB1, TMEM59, LIMK2, DOCK9, PRC1, ACBD6, UBAP2L,
MAN1A1, TTC27, HDAC4, NMT1, ERMP1, TPGS2, SPINDOC, TJP1, CHCHD3, ARHGAP24, ZMYM2, AVL9, MEIOB, ABL1, NUP62, GOLM2, RRP36, R3HDM4, MBTD1, TMOD1, IPO9, NCAM2, CHD1, AMMECR1L, CDKAL1,
BCAS3, ZNRF3, SCMH1, CDC42BPA, CDYL, ELOVL6, MDN1, CENPB, TTF1, NSRP1, LIN52, OCIAD1, FAM133B, SMURF2, TAMM41, SNRPD2, FLT1, PUM2, BLTP2, NCLN, PDSS1, PRPF38A, MTHFD1L, STEAP1B, ZNF514,
TRRAP, NAPEPLD, GNAQ, SSX3, FRYL, XPO5, EVL, TBCE, IGF1R, NSD3, ZNF780B, CEP250, AMFR, ZNF83, ZNF407, MEF2A, HMGCS1, APTX, SLMAP, EEF2K, RNF11, ZDHHC14, USO1, H2BC8, ZFPM2,
MDM4, CYBRD1, NSMCE2, PPP4R3A, PMS1, ACTR2, NUP205, EFCAB14, DARS1, RPL14, BCR, FAM53C, IQCB1, FAF1, DDOST, TMCC1, THRB, RIPOR3, STIM1, STAT5B, ADD1, MRPS21, CHORDC1, SLC25A21, APAF1,
NUP133, ADAMTS14, SLX4, LYRM4, ESD, POLR3G, ZNF43, LIMS1, CLCN3, MCM3AP, FUCA2, BUB1, GTF2B, TMC6, XRCC6, NUP188, ZNF652, HBG1, FBXO28, MCM8, ANKLE2, AIFM1, ANK1, KIF21B, SRRM2,
FYCO1, OSBPL8, DDX42, PPIG, BRAF, WDR33, DDX6, TAC4, GSE1, GLB1, CCDC12, SLC22A23, PACS1, MYO19, TRIM33, CTSD, SEMA3C, ARID2, ZC3H7B, AK1, ZNRF1, MIPOL1, HSPG2, SCAF1, FCHSD2,
ZNF800, TBL2, KMT2E, LNPEP, ADAMTS6, CHAF1A, IBTK, PTH2R, VDAC1, FOXRED2, PIBF1, KCNH2, LYPLA1, ETFDH, TPX2, ALG8, TRIP12, RAD21, NOL8, FBXW11, UQCRC2, SMARCC1, LARP1, FAM222B, EIF5,
SATB2, HNRNPR, RBM6, RHD, MROH1, ZEB2, ST8SIA6, MSI2, PLXDC2, NUP54, PTER, SNX9, SETDB1, KARS1, BMPR1A, CNKSR3, STAM2, STK4, CEP152, PLS1, PDLIM5, HS2ST1, TBPL1, CKAP5, TYW1B,
OLA1, RERE, MPG, MTDH, ZNF430, HBG2, SPPL2A, ZCCHC8, USP8, CLPB, DDX56, MTHFD1, RAD54L, DIP2B, CDC37, ECT2, H3-3B, ABCC5, DNAJC5, ABCC4, DHX57, POGZ

Down-regulated or lower (499):
AARS1, ACAP2, ACSS2, ACTR3C, ADAR, ADGRB3, AFF1, AGO1, AHCY, AHNAK, AKAP11, ANKRD11, ANO6, ANP32B, ANP32E, AP2B1, ARHGAP6, ARID1B, ARID4B, ARL15, ARMC10, ARPC1B, ASXL2, ATAD5, ATG5,
ATP13A3, ATP2B1, ATP5MC3, ATP6V0A1, ATP9B, ATXN7L1, AUH, AZIN1, B4GALT5, BCL2L1, BCL6, BMP2K, BPTF, BRI3BP, BRIP1, BTBD9, CALU, CAPN7, CAPRIN1, CARS1, CASS4, CAVIN1, CCDC57, CCND3, CCNI,
CCNT1, CDC42, CDC42BPB, CELF2, CENPE, CENPF, CEP290, CEP350, CERS6, CFH, CHLSN, CLSPN, CNOT4, CNTNAP2, COASY, COP1, COPA, CORO2A, COXFA4, CPED1, CRADD, CREB3L2, CSE1L, CSNK1D, CYB5B,
DCAF6, DENND4A, DENND4C, DHX29, DHX9, DIAPH3, DLGAP3, DNPEP, DOCK11, DOCK8, DPP9, DST, DSTYK, DTNBP1, DUT, DYNC1H1, ECPAS, EDARADD, EIF2AK1, EIF2B3, EIF4G2, EIF4G3, ELF2, ELL2, ELOF1,
EPAS1, EPB41, EPB41L2, ERGIC1, ERP44, ETF1, EXOC4, EZH2, FADS2, FAM193A, FANCD2, FBXL13, FBXL2, FBXL20, FBXO42, FBXW7, FDPS, FNBP1, FRRS1, FUBP1, FUBP3, FUS, FYB1, G3BP1, GAB2,
GALK2, GALNT2, GALNT5, GARRE1, GART, GATAD2B, GBE1, GDI2, GDNF, GFOD1, GIT2, GLMN, GLUL, GMDS, GMPR, GNPAT, GOLPH3, GPATCH8, GPBP1, GPC5, GSK3B, GSTO1, GTF2I, GXYLT2, H2AZ2,
HBS1L, HDAC7, HERC1, HIPK2, HIPK3, HNRNPA1, HNRNPC, HNRNPD, HPCAL1, HSP90AA1, HSPA5, HUWE1, IGF2BP2, IGF2R, IL17RA, IL27RA, INCENP, INVS, IQGAP1, IQGAP2, ITFG1, ITGB1, ITPR2, KCNQ5, KCTD11,
KCTD20, KDM3A, KDM5B, KDM6A, KHDC4, KIF18A, KIF18B, KIF2A, KIF2C, KIF5B, KLHDC10, KMT2A, KNL1, KPNB1, KRT18, LAMP2, LAPTM5, LARP4B, LDLR, LGR4, LRBA, LRIF1, LRP12, LRP8, LRPPRC,
LTBP4, MACF1, MAD1L1, MAML2, MAP3K14, MAP3K5, MAPK1, MARCHF6, MARK4, MAST4, MBD5, MBNL1, MCU, MDM2, MED13L, MEIS2, METTL16, MMAB, MPZL1, MRPL13, MRPL4, MRTO4, MTHFR, MTIF2, MTR,
MYB, MYH9, MYO1D, N4BP1, NAP1L1, NCOA1, NCOA4, NCOR1, NDE1, NDRG3, NDUFB7, NEMP1, NF1, NFAT5, NFE2L2, NFIA, NIBAN1, NIPBL, NKTR, NMU, NOL9, NPEPPS, NR3C1, NR6A1, NRF1,
NUFIP2, NUP160, NUP214, NUP42, NUP58, OGA, ORC3, OSBPL9, P2RX4, P4HB, PABPC1, PABPC4, PACSIN2, PAFAH1B1, PALS2, PARD3B, PARK7, PARVB, PBRM1, PCM1, PDE8A, PDIA4, PDIA6, PEX14, PHACTR2,
PHACTR4, PHTF1, PI4KA, PICALM, PIP4K2A, PITPNM2, PITRM1, PJA2, PKM, PLEKHM3, PNKD, PNPT1, POLA1, POLR2A, POM121C, POMP, POU2F1, POU6F2, PPARD, PPM1E, PPP1R21, PPP1R8, PPP1R9B, PPP2R5A, PPP3CA,
PRAME, PRDX5, PRKACB, PRKAR2B, PRKCQ, PRKCSH, PRKDC, PRPF38B, PRR14L, PRR16, PRRC2C, PSMD1, PSMD11, PSMD2, PTGES2, PTGFRN, PTP4A2, PTPRA, PTPRJ, PWP1, QKI, R3HDM1, RAB11FIP1, RAB27A, RAB2A,
RAB7A, RABGAP1L, RAI1, RANBP9, RAPGEF1, RAPGEF2, RBBP7, RBFOX2, RBM20, RBMX, RELN, RETREG3, RHBDD2, RHEB, RHOBTB3, RILPL1, RNF149, RNPS1, RORA, RPL11, RPL12, RPL22, RPL30, RPL37, RPL7L1,
RPLP1, RPS18, RPS20, RPS3, RPS6, RPS8, RPSA, RRBP1, RRP15, RTN3, RTN4, RYBP, SAFB, SAFB2, SAMD4B, SCAF4, SCAI, SCARB1, SCARB2, SCFD1, SCLT1, SCYL2, SDCCAG8, SDHB, SEC11A,
SEC23IP, SEC31A, SERF2, SETD5, SFI1, SFPQ, SFTPA2, SHPRH, SIPA1L1, SLC16A1, SLC17A5, SLC20A2, SLC25A13, SLC25A33, SLC38A2, SLC6A6, SLC6A8, SLC7A11, SMURF1, SMYD3, SNAP29, SNX1, SNX14, SNX25, SORCS1,
SOX6, SPG11, SPIDR, SPPL3, SPTBN1, SPTLC2, SRSF10, SSRP1, STAT6, STAU2, STIP1, STK40, STRBP, STT3B, STXBP5, SUPT3H, SUPT6H, SUZ12, TAF1, TANGO6, TANK, TAOK1, TAPBP, TASOR2, TBC1D5,
TCF25, TDRD3, TENM1, TGOLN2, TIMM44, TIMP1, TMBIM6, TMED5, TMEM117, TMEM209, TMEM230, TMEM87A, TMOD3, TNIK, TNPO1, TNRC6A, TNRC6B, TOP6BL, TPM4, TPR, TRAK1, TRAPPC8, TRIM14, TSLIG1, TTC33,
TUBB, TUFM, TUT7, TXNIP, TYW1, UBE2H, UBE2K, UBE3C, UBN2, UBP1, UBR1, UBR3, UBR4, UCK2, UEVLD, USP15, USP3, USP32, USP34, USP4, VAPA, VARS1, VIM, VTA1, WAC,
WASF2, WDFY3, WDHD1, WDR4, WNK1, WWOX, XIAP, XPNPEP3, XRCC5, YES1, YWHAE, YWHAG, YWHAQ, ZC3H8, ZC3HAV1, ZFC3H1, ZFP36L2, ZMIZ1, ZMPSTE24, ZMYM4, ZNF277, ZNF318, ZNF496, ZRANB3

Gene set: K562 INIPARIB 100NM 24H
